Set: Genes Changed In Pizotifen Treated STHdhQ111 Vs Control GSE129143
Species: Homo sapiens
Database: Enrichr library HDSigDB Human 2021
Study: GSE129143
Set type: gene signatures collected for Huntington's disease research
Resource: https://www.hdinhd.org/

Genes (1901):
ZMPSTE24, PPIF, TVP23B, PPARG, KDELR3, VLDLR, ANO6, FGD1, TOMM5, PALM, CTNND1, PMAIP1, SLC10A3, POU2F1, PTAR1, RAB13, NOLC1, FYRD1, ATP6AP1, NOC2L, CSTB, PPP1R15B, MIF, USP1, SSR3,
DRG2, OXNAD1, WDR77, THUMPD3-AS1, EIF5A, RLIM, LRRK2, GCH1, UBE3B, DCAF8, SGSM1, RUSC2, MZF1, WDR19, GPR180, GSDME, SEC31A, ST3GAL2, NR4A1, SLC1A2, ERGIC2, ACER3, LMAN1, NPHP1, LBH,
SMARCD1, GDPD5, ANPEP, THSD7A, CIB2, GNS, PDCD6, RARA, TRAP1, SEPHS1, TLR2, PPP6R2, IGFBP3, PON2, PIGM, RPN2, RANBP10, TMX2, SELENOO, ADAM15, KCTD12, LRP6, EPS15L1, SEMA3F, KDM2B,
BAHCC1, BTG3, TNFAIP1, POLR3D, WNK1, FMNL3, NCOA1, TOMM40, SENP7, LOXL3, NUAK2, TMEM39A, JMJD7, PDP1, ZNF436, EMP3, CR1, GLUD2, DENND4C, CLDN12, BACH1, DNMBP, FAM50A, LACTB, TCAF1,
CDK19, MYO1H, GALC, CHD3, ABCG2, MORC4, SEC61A1, JAK2, ZNF217, MACROH2A2, MTCH2, FAM219B, ACSL4, SMG6, PGAM4, ALDH3B2, SPNS1, PLEKHO2, RCN1, RSPH1, COL3A1, BCAT2, SDAD1, SPAG5, SEC24D,
ERG28, RARS1, PSMD3, CELF4, SESN2, NKRF, HSPA4, TMED2, SLC66A1, COQ10B, HLF, NOTCH2, FLT4, SLC39A6, KIAA1549, ARHGAP35, NAA15, TEAD3, FLII, SPRY4, YRDC, CMAS, CHAC1, TIMM8A, PEX11B,
PTPRS, NFIL3, NOP14, DCBLD2, ZFTA, REXO2, PYCR1, ZNF516, CALR, SETD1B, MRPS22, PHF19, PDE6D, HSD17B7, XBP1, RNF11, PEDS1, MSL1, SNAPC3, STEAP1, SYS1, AK4P3, ATF5, PPP4R2, TGFBI,
FGFBP1, PLXNB2, CYP51A1, GOLGA5, HTT, ENTPD7, HERPUD1, MT-TL1, RADIL, BDH1, DCAF5, CDS1, PPIB, EIF5, VPS13D, DDIT3, NSDHL, GPRC5A, CSGALNACT2, SYMPK, GOLGA3, ZNF827, ZNF48, TBC1D16, PIM1,
CERS6, PRL, GRPEL2, MVD, SIPA1L1, KLF4, ZCCHC24, PDIA3, LYNX1, NHP2, LMTK1, RAD9A, CRKL, ARFIP2, SQLE, FANCB, VCP, CREB3L2, ICA1L, PBX3, BACE1, SMO, ELP5, TMEM268, KIF1B,
NDEL1, ZBTB22, RBFOX2, ASAH2, HACD4, PGRMC1, SIX4, P4HA1, SERPINE1, ACAT2, CEP97, BCAT1, NACC2, SORBS3, GPT2, GLT8D2, PLXNA3, TOE1, TIMP1, VPS29, HSP90AB3P, DNAJC2, IGF2BP1, EIF1AX, PALD1,
ACADS, LURAP1, TMEM259, NADK2, FKBP1C, SH3PXD2A, VPS37C, HELQ, CCN4, STRBP, LCLAT1, SESN1, PTGES3, MYRF, ADD1, SACK1G, COG4, BCAS3, RAMP3, ELOVL4, PINK1, CISD2, CDKL5, PSPH, OPLAH,
OLFML3, VEGFA, FKBP10, ATP6V1H, CLCN4, TEAD2, ATP6V1C1, ZNF25, GLOD4, NAPA, PCIF1, TNKS, NUP50, TUT4, PSMC6, SLC20A2, VDR, PRRX2, COPG1, BBS9, BUD31, BMF, CYP39A1, LLPH, PPA1,
VILL, KHNYN, TEP1, WIPI2, LFNG, NECTIN1, PPM1D, S100A10, TMEM165, IFITM2, NFE2L1, RNF149, POLR1E, SRM, RASSF3, NSMCE3, SOS2, PALLD, DDAH2, DPP7, SEC24A, M6PR, DDA1, TTC39B, NDRG3,
KREMEN1, LRP1, EBP, IGFBP7, ZNF316, RPP40, PHGDH, MTMR10, ACOT2, GADD45A, SYVN1, SMYD5, SCUBE3, KCTD20, TMEM41B, NR4A2, MAPKBP1, NUCB2, SIDT2, ATF6, WNT9A, GNL2, CITED2, LGR4, TNFRSF10B,
LDB1, KIF14, ARL1, CFP, HMGXB4, CBX6, ATP1B3, CFLAR, WDR36, CYP20A1, BBS1, KLC4, SIK3, TFRC, LONP1, SLC25A5, COPA, CIRBP, NYNRIN, ARHGEF19, STRAP, ANP32B, HSPA9, SLC30A5, EXOC3,
ARHGEF12, STK38L, NCKAP5, HMGA2, CAPN5, DCAF10, WRN, SCD, DENND2A, DHCR7, HNRNPAB, CYCS, RDM1, ZNF469, INPPL1, NFIA, CKAP4, NOL9, PDPR, RCL1, TULP3, CFAP43, USP16, ST8SIA2, SYNE3,
COIL, MAFK, CRELD2, TXNIP, RNF122, SRA1, TCTN2, ABCA2, GASK1B, WNK4, VASN, FASTKD4, SLC12A5, IL1RN, SIAH2, SLC20A1, TTYH3, STAT5A, ACAD10, SLC61A1, FAM168A, TMEM144, CDIPT, SRPK1, PPIP5K1,
GPN2, TIAM2, ACAD11, APEX1, WASF2, PSKH1, GLI3, TMED9, PGM3, ALDH18A1, EVI5L, TMED7, ZNF687, ARHGEF17, MCOLN1, CEBPD, MTFR1, RRBP1, BBS2, COL11A1, PIK3IP1, TRAIP, ASAP3, ACADM, MANF,
MAP3K3, NCLN, FKBP14, RAB1A, FRRS1, TSLIG3A, TRNP1, IDH3A, RPN1, ARF1, RBMS2, CAND2, SDC3, DERL1, ARFIP1, SEC14L1, MPHOSPH8, OSR2, TMEM183A, LMNB1, KRT80, AMER1, APC2, ANGPTL6, SNTB2,
EIF3C, TSC22D1, FAR2, HECTD3, EIF4EBP2, ACVR1B, SGMS2, ALG5, MGAT3, FHOD1, VMA12, A4GALT, PCNX1, HSP90AA4P, WASF1, SETD7, TIMP2, APBB1, F2R, SESN3, GLI2, GPR161, BRD7, MARF1, STARD5,
RABIF, GDI1, MED8, USP36, CXADR, FASN, RAB11FIP2, MAPRE3, PLEKHG5, PTTG1IP, EIF3CL, ATXN10, JARID2, PLCD1, KDM6B, TBC1D14, LAMC2, ZNF524, IQCE, LACTB2, KDM5C, CHRD, SHC1, HBEGF, FURIN,
PEDS1-UBE2V1, TMEM63A, DPY19L3, SPP1, PSMC1, UBA5, ATP1B1, TNRC6B, BASP1, DOCK6, RASSF2, BTBD10, JAGN1, ORC1, NUMA1, LANCL2, SLC7A5, PDIA6, CCDC90B, RALGDS, CLN5, ATP6V0C, CHPF, CRY2, DDX6,
KLHL30, RAD23B, LRP8, PGAM1, DLG1, TXNDC5, NGF, ALMS1, STEAP1B, PTP4A3, MARK2, DCUN1D5, RBMS3, ATOH8, FYCO1, CD1D, RCAN1, CALCOCO1, WNT7A, LPCAT3, ACADSB, DDX20, TAOK2, EIF4A1, MAGT1,
BCKDHA, ABCA9, ZNF395, VSIG10, DNAJC1, AARS1, SEC23A, NEK6, LARP1B, PCGF2, SLC39A10, ARHGEF40, SLC35A2, PDXDC1, CASTOR1, RRAGD, IPO9, MDFIC, UQCC3, ETF1, KDM7A, SPON2, DLG4, SCAMP2, YIPF3,
LRRK1, C2CD3, TFAP2A, AGTR2, SPIN1, STC2, CCNH, TECR, POLR2A, N4BP1, SAR1B, GSTM1, ROCK1, ZNF710, ZFHX2, CHD8, EIF4B, RRAGC, DDX39A, ATF4, ACAA2, BICRA, RAB5B, BBX, SMAD5,
RNF123, ULK1, TCEAL8, TNFAIP2, ZHX1, CHST12, ERO1A, GREM1, SC5D, CENPP, PCDHGC4, MTDH, FDPS, SHROOM3, SLC25A33, TMEM109, LRP4, COQ8A, ZCCHC10, PMVK, PNO1, RAB7A, TLE6, MID1IP1, SH2D1B,
NUFIP1, AFAP1, ZBTB21, STON1, TMX1, SLCO4A1, OLA1, REEP4, IFFO1, NIPSNAP2, COPB2, DNAJC25, THRA, GANC, SDHA, HADHB, TOM1, PTPRJ, MBNL3, HECTD4, UTP15, THOC6, RHBDD1, SSBP3, UTP14A,
CSRP2, LPAR1, ELOVL6, SENP1, TBC1D9B, PBX1, KDSR, SLIT3, P4HA2, PPAN, ZNF324, KAT6A, EPN3, ATG2A, THAP2, GAB1, TOPORS, MAPK6, FAM53B, GSTM2, PPP1R13B, BCL6B, PRRC1, AHSA2P, ZNF655,
ABCD1, GSTM5, SCAPER, NDFIP2, WDFY2, AK3, ZC3HAV1L, TTC3, MCCC2, TMEM209, GTF2I, LRRFIP1, CGNL1, CHCHD4, SSPN, COPS7A, UAP1, HMGCR, MCL1, RBM34, SPTAN1, SIK2, MTHFD2, ZC3H7B, BNC2,
PLK3, MAML2, SLC5A6, ALG1L2, C1QTNF12, SEC22B, RAB39B, CMTM3, KATNBL1, NFIC, HIGD1A, ALG2, SYNRG, ZBTB14, SYPL1, DHRS7, LRRCC1, OSTC, PHF10, XPNPEP1, CPNE8, VCAM1, PDE4A, SLC35D1, OSTM1,
CARS1, CCDC74B, ZPR1, PPP1R15A, GPR137B, CALML4, GPSM1, IFT140, IRS1, CCAR2, RASIP1, GPRC5C, CDK11A, CTU2, SSR1, UBXN8, MYLIP, TSHZ1, TSPAN5, MVK, HCCS, PLCB3, MYNN, PNKD, MECP2,
ECH1, HSP90B1, FKBP1A, APCDD1, UTP14C, EIF4EBP1, ARHGEF11, CIART, IARS1, EVI2A, SALL2, TMEM183BP, NSD1, FBXO33, PLCB1, ZNF521, MT1X, TFCP2, KANK2, ABHD13, MED25, EPHB3, PLSCR4, NCOR1, MCM9,
HAUS6, TET3, SMARCD2, MAFF, PRRX1, PPP6R3, FNBP1, TXNDC11, LDLR, ARID1A, PRELID3A, MTHFD1L, TMEM154, SEC61A2, ABHD6, TMPO, FADS3, TRPS1, ZNF512B, KLHL21, ATRNL1, EVC, ANK3, ARHGAP28, ALDH2,
ASPM, DYNC2H1, SIGLEC11, BLOC1S4, KIF1A, TMEM8B, PTCH1, MSMO1, LONP2, ANKRD35, KCTD17, STON1-GTF2A1L, CASP12, HSD17B12, ARRB1, EIF1AY, UFSP2, AGBL5, CAPN2, IFITM1, DHCR24, TRNT1, EPB41L1, ZNF358, AACS,
HMBOX1, CYP2J2, COPE, PCYT2, WIPF2, PTGS2, POMT1, SLC2A6, TTF2, GOSR1, MAPK3, EMC7, JMJD6, FXYD5, MTBP, SLC7A11, CSRP1, RAB3IL1, CLINT1, KLHL20, MEGF8, DAD1, TSPYL2, STAT5B, ATG14,
PTGFR, DNASE2, MARCHF3, SLC6A8, RIN3, SPTLC1, DDR1, LRSAM1, HBS1L, UBFD1, SUB1, TARS1, PPIC, TTC38, PCDHGC3, TSC2, CEP131, NUP210, EIF1AD, SMNDC1, TAF6, AGO2, MLXIP, TMEM181, CBX5,
CHKA, CEP89, RSPO3, BCL2L11, GSR, SMAD2, RPS19BP1, RBL2, CPT2, GSN, RER1, NRP1, NEDD4, IFRD1, CHD9, AK4, RNF144B, ZHX3, GARS1, RXYLT1, UNC119, VPS13C, NUDT4, ARHGAP22, SLC44A2,
RBM25, PGK1, ADNP, OXSM, ELOVL1, UPP1, SOAT1, ESD, KLF3, PTGFRN, CAMK1D, EPHA2, SLC31A1, PCK2, JADE1, ZDHHC2, MIA3, TNS3, DENND5B, ARHGEF39, FBXO2, EHMT2, HMGCS1, ZNF449, GPNMB,
STAMBPL1, TMEM68, EPS8, EREG, ENPP2, KLF7, SYBU, RPAP1, RNF121, MFSD1, TAX1BP1, FOXC1, CKB, HSP90AA1, GTF2H1, USP14, TRIP13, PRKRA, RIOK2, KCNQ1OT1, PPP2R5D, CTSZ, TMEM44, PHC3, RXRA,
NMT2, UTP18, SIGMAR1, NPC1, MYL6B, LMBRD1, FUCA2, ACSS2, B4GALT7, VMAC, NT5E, NEK9, HCFC1, MARCKS, NDUFS1, CASP2, GOT1, EBF1, CCDC47, GREB1L, ST7, TNRC18, LHX9, CR1L, RAB2A,
NARS1, ZNF580, HIVEP1, PRKG2, PRRC2B, RAB5IF, IQSEC2, LGALS3, RAB11FIP4, ACSL3, TGFBR3, PSMD14, MAOA, ARL8B, FDFT1, RHEB, DAB2IP, PPL, WARS1, SGSM2, TNFRSF10A, TRIB1, TNRC6C, ATP2B4, SIGLEC10,
CAPN1, SPRYD3, ADAM19, PLAUR, KLHDC10, ASNS, ZER1, JTB, DOCK1, CYSTM1, ACACB, MYO18A, UCHL1, SLC26A2, TMEM135, CXCL16, USO1, AMIGO3, EPHB4, GALNT3, MSI2, AZIN1, IL33R, FARSB, SGK1,
SLC35E1, SH3PXD2B, KDELR2, CCNJ, HDAC11, NABP1, POC1B, SLC25A1, EGFR, RMC1, UBTD2, ARF4, S100PBP, NAPRT, IVD, ETV5, BCKDK, DUSP3, WRNIP1, MBTPS1, SMAD3, CEBPG, PEG10, SARS1, DSTYK,
PTPRF, BCORL1, STBD1, DUSP6, EPB41L5, DNAJB11, NAA50, CTSA, NEK4, CYB5R1, CLMP, TET1, PLPP5, ARPIN, TCF7L1, IRAK1BP1, ZMYM3, CACNA1A, HSCB, TSPAN13, LEPROTL1, CRTC1, ZNF462, ANGPT1, SHMT2,
NFS1, DYRK1B, USP22, SELP, TMED3, SERTAD4, ECHDC1, ATP6V1B2, BBS12, RTL5, COLEC12, PRR14L, KIAA0586, NSD2, GATD1, MLLT3, MAFG, C1QTNF3, IFT20, CDK8, PRKRIP1, ARMCX2, KALRN, PLEKHA2, TTYH2,
ARMCX1, TMEM151A, DNAJC25-GNG10, VPS9D1, PIK3R2, BRIX1, ATP7A, BNIP3, PBX2, TBC1D2, CSRNP2, RIC1, FOXO1, MTTP, COL8A1, TPM1, METTL1, MEX3A, ERP44, TP53BP2, FAM120C, DUSP5, GNL3, DNAH14, GAL3ST1,
COQ9, ABHD1, ME1, FKBP7, UBR1, SELENOS, AKAP13, ARL14EP, TMEM33, HIP1, SLC35C1, FAM110C, LAMP1, KDM5B, PLXNB1, DHRS3, PDP2, GTPBP1, SLC1A4, DCLK1, CD300LB, CTSL, CLCN7, MGST3, ZNF3,
GDF15, RAE1, GTF3C4, ARMCX3, STARD4, CRLS1, UGCG, MINDY3, MSLN, ATF3, CDR2, PGP, LOX, PRADC1, ZMYM4, EXOC2, ATF7IP, SNED1, PPTC7, CACNA1G, P4HB, TDG, ACOT1, CDC25A, JUN,
PLEKHM3, CBX2, GSTO1, BTBD2, ARHGEF9, PRKACB, MAP3K12, DHFR, LTBP4, LYNX1-SLURP2, TLE5, KIF13B, NNT, KIZ, TP53BP1, FOSL1, LBR, AFAP1L2, GNG7, DDX18, ELOVL5, SSC5D, UBAC2, TMEM97, RAB32,
CALM2, ZNF664, FAM169A, TBC1D32, PAX9, SERHL2, PLEC, TMEM120B, USP21, MTUS2, CTNNAL1, MECOM, CELF5, TRMT2B, POFUT3, ZNF362, SH3D19, DOCK7, POR, TMF1, USP25, TCF3, SLC3A2, ALG1, CTC1,
FIP1L1, NUS1, TENT2, DNAJB9, DHFR2, ZZEF1, ZNF606, AOC3, ATP6V0A1, TRAM1, AGO1, ALDH3B1, TMED5, CROCC, LIPG, CBFA2T2, ALG11, CRY1, TCOF1, TWIST2, SRXN1, RRAGA, CLTC, MED10, MGST2,
TIMM10, IMPACT, CCAR1, CTNS, MATN2, NT5C2, PEA15, KDM5D, RAB3D, NOTCH1, FBXO32, ENPEP, TMEM94, CCND2, GMPPB, RUNX1, KANK3, EIF5AL1, SRPRB, ZC3H4, ITGB7, LLGL1, VPS72, PRR12, TMED7-TICAM2,
RNF135, L3MBTL3, FAAP100, BCR, GIPC3, CANX, MXD1, ANKRD52, CHD7, FLOT1, GALE, SGTB, COL6A1, NSUN2, ACBD3, FKBP11, TCF12, TRIO, SRPX2, ACADVL, DIPK1A, SLC15A4, KLF10, PDXDC2P, GGNBP2,
CDKN1B, STK3, TRIB3, ASAH1, FLT1, GALM, BNIP3L, CCDC74A, PLA2G12A, ZNF367, ARNT, NFIX, ST3GAL3, ADPGK, PSMC4, SAT1, BCL9, NUCLEOLIN, USP11, COL6A2, USP39, FASTKD3, ADCY9, PAK1IP1, LRRC17,
ANTXR1, CYFIP1, MEAK7, LIF, EHD2, KDM3B, AKT1S1, SIRAL1, MAML3, AIMP2, TARBP1, CRCP, CBARP, HSPA12A, MPHOSPH6, ERLEC1, PIP5K1C, SERPINB9, IFITM3, CNDP2, SBK1, COMMD8, SERHL, NISCH, LPIN1,
DIXDC1, CEP68, AP3M2, YIPF5, SH3KBP1, SMARCC2, CCDC86, FNIP2, CTSV, BCL9L, FETUB, ST7L, NGLY1, PPP2CB, ATXN1L, WDR31, HSP90AB1, VCAN, SELENOI, FAN1, DNM1, TAPT1, ODC1, DIP2B, ATP8B2,
CINP, C1QTNF1, BAIAP2, FIGNL2, ZNF618, TPP1, C1QBP, TENT5B, PCBP4, TSR1, SELENOP, RAD54L2, ADAMTS7, MAN2A2, ZFAND1, VEGFD, PLSCR3, PCM1, DYRK3, GOLT1B, NCBP3, GET3, CALU, CALM3, TNFRSF10C,
SCO2, TMEM263, SLC38A1, CA13, BAG2, TMEM131L, FHDC1, LPAR4, STT3A, GLUD1, AMOTL1, CTIF, GTF3C5, SELENOK, KLF9, TMEM214, RAB5A, TM9SF2, GRAMD2B, BRME1, FICD, TNFRSF10D, SIGLEC16, FAR1, HSPA5,
ZSWIM6, MMP15, PARVA, PEX5, SLC1A5, TNK2, RETREG1, RHOU, SMARCC1, GDNF, CHRNB1, RNF216, TMEM248, AGPAT5, TWF1, AP3M1, SLC25A25, GAREM2, EEF1AKMT4, ACLY, TCEA3, SKIL, GORASP2, WNT7B, PGGT1B,
TUBGCP2, ZFAND2A, NDST1, EMC4, ZNF629, POFUT2, CBLB, ENPP5, KDM2A, HYOU1, SRGAP2, TLCD1, MARS1, TMEM126A, TNFSF9, CYP26B1, NDE1, SYTL1, SEC13, UBE2J2, SOX4, AP2A2, CYREN, SARAF, SYNCRIP,
WDTC1, TRMT10A, IKBIP, CEBPB, ARHGAP10, HOXB9, CSGALNACT1, MPDZ, HADHA, RIC8A, CTXN1, TTC8, HSPG2, PAK3, FGF21, PIAS3, CUX1, HVCN1, LTV1, CLP1, DENND5A, CPT1A, NIPAL1, LRRC75A, ZFYVE27,
ARFGAP1, MAP1A, DGKH, GMPPA, MLLT11, FZD2, GAMT, CC2D1A, PFKM, CASKIN1, DLG5, CSAD, EIF2AK3, TMEM200B, PHLPP1, PSMD1, HIPK2, ATP6V0B, COL1A2, SLC35E4, TLN1, ETV4, PIK3C3, ARHGAP31, WFS1,
ALDH1L2, CEP43, ABLIM1, RGS12, CDC42EP1, AGFG1, ARRDC4, AIG1, TVP23C, TPST2, TEF, MFAP5, KIF16B, R3HDM2, PRDX6, PRDX2, GNPNAT1, CALCRL, MFSD11, POLR1F, CLPTM1L, BCL2L13, ARHGAP29, FOXK1, CD44,
CDKL3, PSMA1, CHPF2, HEXA, IRF2BP2, AP2B1, PPP1R9B, ARCN1, MAK16, DUSP1, PSMD12, EIF2S2, NUPR1, ZNF324B, RND1, MTCL2, USF3, PCSK9, XPOT, THBS3, CD164, C1R, OSBPL5, P3H1, RTN4R,
IER3, PVR, UBXN4, PGRMC2, C1GALT1C1, SEPTIN6, MID1, ATP6AP2, YARS2, SLC35B1, CTSD, HEG1, HK2, POU6F1, DNAJC3, ZNF652, PIP4P1, TIMCC, PDIA5, MRNIP, RUNDC3B, ANKRD12, RDH13, RUBCN, PHF21A,
GOSR2, MALAT1, NCAPD2, SMARCA4, ZNF414, CKAP5, IFT122, TENT5A, CPOX, ATP2B1, PHOSPHO1, HINT3, PTP4A1, EIF1, ESYT2, SLC25A12, DPT, COPB1, EIF3J, NAV1, MRPS18B, NRP2, LRRC27, HNRNPA3, ZFP41,
CCN2, TNS1, SMARCA2, NUP107, CEP57, PIK3C2B, DUSP4, PLEKHG4, DYNC2LI1, RAD18, FAM20B, SURF4, CREB3, TBL1XR1, PTCD1, RGMA, KAT6B, TMEM167A, JADE2, LYAR, HOPX, SBF1, ZBTB12, HSP90B2P, ARHGAP18,
ARHGAP19, MYL12B, GPR39, UBE2K, GNPDA1, TXNL1, HM13, GPSM2, ADRM1, FBXO10, SLC2A1, COA5, ANKRD44, ATP6V1D, ZNF76, PHTF1, VPS39, SQSTM1, SUFU, NEU1, MINDY4, LHFPL2, GOLGA7, SEMA7A, SMYD4,
RCN3, SAMD14, SLC7A1, TCEANC, PSMD11, MAPK8IP1, SPACDR, AHDC1, LIX1L, KMT2C, ZDHHC9, SPCS3, SPRED2, IFNGR1, TGOLN2, LSS, AGRN, AAK1, EIF3D, EPRS1, SSBP2, CREG1, CDH17, NOCT, ABHD14B,
KCNN4, DOK4, TFG, SPTY2D1, MYL12A, DAB2, NR4A3, PI4K2B, LRCH1, OAT, KLHL5, ZNF609, SIL1, ZBTB4, YPEL1, NAGLU, VWA8, SDF2L1, RNFT1, CCDC59, MFGE8, CDK11B, TBL2, CTDSP1, MT2A,
TFDP2, SRPRA, CFAP300, CD9, CERS4, CEP104, SLC41A2, SSH1, PLEKHG1, RAP1GAP, UNC50, CNOT1, NCOA3, UBE2H, GHITM, ANKRD1, SAR1A, CFH, LIMA1, NCOR2, CTH, SERP1, RND3, LAP3, HNRNPF,
ZFPM2, PTPN14, LIMCH1, RFX5, SSR4, RDH11, CLN8, DIP2A, MEIS1, TOMM20, CXXC5, GAS1, MINK1, RHOQ, PAK1, AMIGO1, GOLPH3, CTDSP2, ENO1, SLC6A9, ZWINT, DIABLO, HERC2, ZNF32, SPAG4,
MTURN, GNPAT, SFXN3, ZNF526, GLA, CREB3L1, TPM2, FGF7, LARP4, SLC16A1, PXN, ZBTB35, PAPSS2, PRELP, CTNNBIP1, SEPTIN9, IRX2, KLHL11, ORC4, PMEPA1, CRYBG1, CDON, PDCL3, ZFPL1, MAST3,
NME4, TVP23C-CDRT4, ANK2, IRF2, RANBP9, SOCS3, NCOA4, ABL1, HMOX1, LINC-PINT, MDC1, KCNK5, PPP2R5A, PPAN-P2RY11, PSMD8, EMC3, PABPC4, TAF4B, PRPF3, HAPLN4, IFNAR2, BPHL, HAX1, UNC119B, SYNGAP1,
MAX, TMEM80, MIDEAS, KIAA1958, FLVCR1, YARS1, S100A1, SLC39A7, FBXO31, CDSN, FMNL2, CGREF1, ZFP90, UBR5, FECH, POLR3GL, INSIG1, TMEM164, ZNF608, BET1L, BHLHE40, CLDN34, GGCX, FBXL20, PSAT1,
RNMT, CCDC127, TNFRSF12A, SNX27, TLE3, STX3, MORF4L2, RSF1, EIF2S1, ANXA3, LRRC59, USP40, DBN1, ATP1B2, GAA, RNFT2, CCL27, PSMC2, DYNLT1, SH3BP5, ITPKB, RAP2B, PDK2, NHSL2, KNSTRN,
CTDSPL
